# CPC006 HCC515 24H-thalidomide-10.0

Organism: Homo sapiens
Source: Enrichr library LINCS L1000 Chem Pert
Set type: genes differentially expressed after treatment with a drug or compound
Resource: https://clue.io/

Up-regulated or higher (23):
ABHD2, ACOX1, ADRA1A, APMAP, ARFIP1, ARTN, ATP5PF, BTBD2, BTF3P11, CCHCR1, CUL9, DNAJA2, DNASE1L2, ETF1, GOSR1, HLA-DRA, IFNA2, IL16, KLF3-AS1, LHCGR, RASGRF1, TRIM13, WIPF2

Down-regulated or lower (19):
- CA14 (carbonic anhydrase 14)
- ERVMER34-1 (endogenous retrovirus group MER34 member 1, envelope)
- CHD8 (chromodomain helicase DNA binding protein 8)
- PIGB (phosphatidylinositol glycan anchor biosynthesis class B)
- DHRS9 (dehydrogenase/reductase 9)
- POLD4 (DNA polymerase delta 4, accessory subunit)
- PRR5 (proline rich 5)
- CROCCP3 (CROCC pseudogene 3)
- CLOCK (clock circadian regulator)
- ARFGAP1 (ARF GTPase activating protein 1)
- GPR22 (G protein-coupled receptor 22)
- CRY2 (cryptochrome circadian regulator 2)
- TFAP2A (transcription factor AP-2 alpha)
- CCL17 (C-C motif chemokine ligand 17)
- CPNE6 (copine 6)
- BCLAF1 (BCL2 associated transcription factor 1)
- GRN (granulin precursor)
- CARMIL1 (capping protein regulator and myosin 1 linker 1)
- COX7C (cytochrome c oxidase subunit 7C)
